Organism: Homo sapiens
Source: Enrichr library LINCS L1000 Chem Pert Consensus Sigs
Set type: genes differentially expressed after treatment with a drug or compound
Resource: https://maayanlab.cloud/sigcom-lincs/#/Download

Up-regulated or higher (247):
AADAC, ADAM10, ADD3, ADGRA3, ADI1, AHR, ALDH1A3, ALDH5A1, AMIGO2, ANXA3, AP3S1, APEX1, APOD, AQP3, AREG, ARG1, ARID5B, ASPM, ATF1, ATP2A2, ATP9A, AUTS2, AZGP1, BAMBI, BASP1,
BNIP3L, BTG1, C2CD5, CAMK2N1, CAV1, CAV2, CCN2, CCNA2, CCNB2, CCNE2, CCNG2, CD58, CD59, CD9, CDKN1B, CELSR2, CEP68, CFD, CHIC2, CITED2, CLC, CNN1, COL3A1, CREB1, CRISP3,
CRYBG1, CSGALNACT1, CXCL11, CXCL12, CXCL9, CYP2E1, DCK, DCN, DDX60, DEK, DEPP1, DES, DHFR, DKK1, DLGAP5, DMXL1, DPYD, DPYSL3, DSP, DUSP6, E2F2, EAPP, EFEMP1, EFNA1, EIF1AY,
EIF2S3, EIF3F, ENC1, ERBB3, F2R, F2RL1, F3, F5, FAM3C, FAM8A1, FBXO21, FBXO5, FLG, FMO5, FOXO4, FSCN1, FST, FSTL1, FXYD3, FZD6, G3BP1, GAS1, GGH, GLUL, GPD1L,
GRAMD1C, HMGA2, HMGB2, HNRNPH2, HSD17B2, ID4, IFI16, IFITM1, IFITM2, IFITM3, IGF1R, IGF2BP3, IGFBP2, IL20RA, IRS1, IRS2, ISCA1, JUP, KANK1, KCTD3, KIF11, KIF20A, KIF23, KLF10, KLHDC2,
KLK11, KLK7, KRAS, KRT23, KRT5, LDOC1, LGALS3BP, LGR4, LRIG1, LXN, LYPD1, MAD2L1, MANSC1, MARCKS, MARCKSL1, MAT2B, MCM2, MDN1, MEIS1, MEIS2, MGST2, MN1, MSH6, MTMR1, MYB,
MYC, MYO5C, NCOA4, NKG7, NREP, OXTR, P2RY14, PALMD, PAN2, PBLD, PBX1, PCMTD2, PCNA, PDGFRA, PDLIM1, PDLIM3, PEG3, PERP, PHLDA1, PKP2, PLAC8, PLAT, PLK2, PNRC1, PODXL,
PPP2R5C, PTGIS, PUM2, RAB40B, RAB5B, RARRES1, RBP1, RERE, RESF1, RGS5, RIN2, RNASET2, RPS4Y1, RSBN1, S100A7, SCYL3, SERBP1, SERPINB2, SERPINB3, SETBP1, SFRP1, SGK1, SH3BGRL, SH3BP4, SINHCAF,
SLC16A1, SLC25A14, SLC35E2B, SLC38A2, SMAD3, SMAD4, SMPDL3A, SNAI2, SOX11, SPIN1, SPRR1B, SPRY1, STATH, STEAP1, STMN1, SYNE2, TACSTD2, TBL1XR1, TCN1, TF, TFB2M, TFPI, TGIF1, TIPARP, TM4SF1,
TMC5, TMEM123, TMEM254, TMX4, TNFSF10, TNS3, TOP2A, TP63, TPM2, TRIB2, TSEN2, TSPAN4, TXNIP, VDAC1, VPREB1, VTCN1, WASF1, WEE1, WT1, WWTR1, ZMIZ1, ZNF217

Down-regulated or lower (240):
ABCA3, ABCB6, ABHD4, ACSL1, ADRM1, AGT, AKR1B10, AKR1C1, AKR1C2, AKR1C3, ANO10, AP5Z1, APOC1, ARG2, ARMCX3, ASNS, ASPN, ASS1, ATF3, ATP6V0A1, BCL2A1, BHLHE40, BHLHE41, BHMT2, BLVRB,
BRD4, BTG3, C3, CALCA, CASP10, CBS, CD70, CD74, CDKN1A, CDKN2A, CEBPA, CEBPG, CES1, CH25H, CHGB, CHI3L2, COL11A1, COL9A2, CORO1B, CRK, CRYAB, CX3CR1, CXCL2, CXCL5, CXCL8,
DBI, DDIT3, DDIT4, DDX39A, DHCR24, DHCR7, DNAJB1, DNAJB2, DNAJC1, DNAJC6, DRAP1, EEF1A2, EGFL6, EMP3, ENO2, EPHX1, EVI2A, FADS1, FADS2, FAH, FAM50A, FASN, FBXO2, FDXR, FEZ1,
FGF1, FGG, FHOD1, FOSL2, G0S2, G6PD, GATAD2A, GCLM, GDF15, GEM, GLRX2, GNAS, GPI, HERPUD1, HLA-B, HLA-DRA, HLA-DRB1, HMGCS1, HMOX1, HOXC10, HPCAL1, HS3ST2, HSP90AA1, HSPA6, HSPB1,
HSPH1, HTATIP2, ICAM1, IDI1, IER5, IFI30, IGF2R, IGFBP5, IL10RA, IL32, IL6, INSIG1, ITIH5, ITPR3, JMJD6, JUND, KCNJ16, KLC2, LAMB3, LAPTM5, LARP6, LGALS1, LIMCH1, LMO3, LONP1,
LPXN, LRP8, LSS, MAF, MAFG, MAGEA3, MAGEA6, MAL, MAP7D1, MAPK13, MAST2, ME1, MFSD12, MICALL1, MICALL2, MLLT11, MMP7, MOXD1, MSLN, MSMO1, MSX1, MTHFD2, MXRA5, NAXD, NCOR2,
NDNF, NEBL, NEFM, NFKBIE, NPTX2, NRCAM, NSMF, NUDT9, ODC1, PCDH9, PCK2, PCSK1N, PDXK, PELI1, PEPD, PGGHG, PHGDH, PHKG2, PHYH, PI4KA, PIR, PLAAT3, PLAU, PLEKHM1, PMAIP1,
PMEPA1, PMP22, POR, PPFIA1, PPFIBP2, PRODH, PSAT1, PSMD11, PSMD14, PSME4, PTPN6, QPRT, RAB20, RAB29, RBM6, RETREG1, RGS1, RGS2, RIN3, RRAGC, RRAGD, RRBP1, RTCA, S100A10, S100A6,
SAMSN1, SATB1, SCD, SCRG1, SEL1L3, SERPINA1, SF3A2, SFTPB, SFTPC, SFTPD, SLA, SLC26A6, SLC7A7, SNX11, SPP1, SQSTM1, SREBF1, SSX1, TCEAL9, TESK1, TFEB, TGM2, THBS2, TKT, TNC,
TOB1, TP53I3, TPK1, TREM2, TRIB3, TUBA4A, TUBB2A, TUBB2B, TXNDC9, UAP1L1, UCHL1, UFD1, UPP1, WIPI1, XPOT

Gene list: Alpelisib
